Organism: Homo sapiens
Source: Harmonizome dataset NIBR DRUG-seq U2OS MoA Box Gene Expression Profiles
Set type: drug perturbation
Association: gene-drug perturbation associations by differential expression of gene following drug perturbation
Measurement: gene expression by RNA-seq

Increased expression (2):
- RPS15 (ribosomal protein S15)
- RPS9 (ribosomal protein S9)

Decreased expression (4):
- SARDH (sarcosine dehydrogenase)
- DCAF16 (DDB1 and CUL4 associated factor 16)
- KCNH3 (potassium voltage-gated channel subfamily H member 3)
- RAB5IF (RAB5 interacting factor)

Set: AF-10-BU38_10uM
Dose=10uM, 2,4-Dichloro-5-sulfamoylbenzoic acid, Carbonic Anhydrase Type I Inhibitors;Carbonic Anhydrase Type II Inhibitors targeting CA2 (Novartis, 17655)
Link: https://pubchem.ncbi.nlm.nih.gov/compound/17655
